# CPC014 HA1E 6H-BRD-U00779237-10.0

Organism: Homo sapiens
Source: Enrichr library LINCS L1000 Chem Pert
Set type: genes differentially expressed after treatment with a drug or compound
Resource: https://clue.io/

Up-regulated or higher (78):
ACTL6A ADAM17 AGER AGL AHCYL2 AP1S1 AQP5 ASS1 ATXN2L BAIAP2 BAX BCKDHB BCL6 BEX4 BMAL1 CCDC92 CDKL3 CIB2 CIZ1 CLDN18 CLTA COLGALT2 COPZ1 CR2 CRTC3
CRY2 CTRB2 CYP1A2 DGUOK DOCK2 DYNC1LI2 ECD EIF5B EMC8 EPHA3 EPS8L1 EPS8L2 GPX1 HIC2 HSPB6 HUNK IFT81 IGF2R IL17RC ITGA2B KATNA1 KCTD13 KIF22 LAMC3 LDLRAP1
LIMCH1 LOC100508797 MSX1 NOS2 NPEPL1 NR0B1 NR0B2 NR2F6 NR3C1 NR3C2 NRP1 OGG1 OR10J1 OR1D2 PKLR PPP2R5D PRDM5 PRPF18 REEP4 RPA1 RREB1 SEC63 SYNRG TBC1D1 TCP11L1
TGFB2 WASHC3 ZNF512B

Down-regulated or lower (138):
ARID5B, FAM162A, MELK, PTPRK, CHD7, EEF1D, COA1, CSTB, FBXL6, OXA1L, GRM5, ACAT1, EML3, ZNF586, DSN1, JADE2, XPO7, CD180, MAP2K5, TP53BP1, CAPNS1, HROB, FOXC2, APBA1, SMNDC1,
CTF1, LIPA, DOK5, C11orf71, DAXX, CALM1, CD163, KIF5C, CCDC25, CHI3L1, BLK, EIF2B1, FAM50A, CCDC59, INPP1, IL13RA1, HOMER2, C1orf35, RAC2, ALDH3B2, ADH5, CCN2, ACO2, DMAC2L, H4C4,
ARHGAP25, NUDT21, ABCD2, BID, ISOC1, LYRM1, SORBS3, PFKL, HOXB8, FMNL1, NNT, ARID3B, CALM3, ARSL, CEP135, FGFR2, AICDA, SH3BP5, GP2, CARMIL1, KLHL21, BORA, DNAL4, DDX19A, RPN1,
WASHC5, HAND2, DNAJA3, ICAM1, JMJD6, GNAS, PTK2B, CEP85, ARL4D, PRCP, PHGDH, AKT3, FGF20, RAB3GAP1, GOLPH3L, DDIT4, TWF2, BUB1, PSIP1, AQP1, GAPDH, HIKESHI, STAT5B, CCDC30, CYP27B1,
DEPDC5, EIF5A, GJB1, BNIP3L, COPZ2, TCERG1, APOE, AUP1, RECK, CCR9, CCHCR1, DHPS, DNAI2, PRSS23, CACNB1, SKIC2, CDH10, DYRK1B, KIF14, CYP7B1, BABAM2, BTG3, COPS7A, EZH1, NOSIP,
FTCD, GLP2R, AGA, STAT3, REX1BD, ADAM11, EED, FAM149B1, CTRL, CCL5, CUL4B, ACTB, DUS1L
